# BRD-K50462936

Organism: Homo sapiens
Source: Harmonizome dataset LINCS L1000 CMAP Chemical Perturbation Consensus Signatures
Set type: small molecule perturbation
Association: gene-small molecule associations by differential expression of gene following small molecule perturbation
Measurement: gene expression by L1000 assay

Increased expression (70):
- SYNGR3 (synaptogyrin 3)
- GNA11 (G protein subunit alpha 11)
- ANK1 (ankyrin 1)
- TMEM151B (transmembrane protein 151B)
- ZNF250 (zinc finger protein 250)
- TCN1 (transcobalamin 1)
- CTRC (chymotrypsin C)
- MBD5 (methyl-CpG binding domain protein 5)
- EIF3F (eukaryotic translation initiation factor 3 subunit F)
- CA14 (carbonic anhydrase 14)
- MEX3D (mex-3 RNA binding family member D)
- LOC100130331 (POTE ankyrin domain family, member F pseudogene)
- ITFG1 (integrin alpha FG-GAP repeat containing 1)
- FAIM2 (Fas apoptotic inhibitory molecule 2)
- TSPAN14 (tetraspanin 14)
- ZNF276 (zinc finger protein 276)
- ABCF1 (ATP binding cassette subfamily F member 1)
- RHAG (Rh associated glycoprotein)
- KEL (Kell metallo-endopeptidase (Kell blood group))
- LBH (LBH regulator of Wnt signaling pathway)
- ADH5 (alcohol dehydrogenase 5 (class III), chi polypeptide)
- KCNA5 (potassium voltage-gated channel subfamily A member 5)
- PANK4 (pantothenate kinase 4 (inactive))
- PEAK1 (pseudopodium enriched atypical kinase 1)
- N4BP3 (NEDD4 binding protein 3)
- MMP15 (matrix metallopeptidase 15)
- CSNK1G2 (casein kinase 1 gamma 2)
- AGPAT4 (1-acylglycerol-3-phosphate O-acyltransferase 4)
- SCN4A (sodium voltage-gated channel alpha subunit 4)
- TLL2 (tolloid like 2)
- SCN5A (sodium voltage-gated channel alpha subunit 5)
- RTF2 (replication termination factor 2)
- ENOPH1 (enolase-phosphatase 1)
- ACKR2 (atypical chemokine receptor 2)
- MTHFSD (methenyltetrahydrofolate synthetase domain containing)
- ATP2A3 (ATPase sarcoplasmic/endoplasmic reticulum Ca2+ transporting 3)
- ATP8B2 (ATPase phospholipid transporting 8B2)
- LUZP2 (leucine zipper protein 2)
- DLEC1 (DLEC1 cilia and flagella associated protein)
- OR1A1 (olfactory receptor family 1 subfamily A member 1)
- CST8 (cystatin 8)
- TRIB2 (tribbles pseudokinase 2)
- COPS7A (COP9 signalosome subunit 7A)
- ATP2C2 (ATPase secretory pathway Ca2+ transporting 2)
- PSME3IP1 (proteasome activator subunit 3 interacting protein 1)
- ELAPOR1 (endosome-lysosome associated apoptosis and autophagy regulator 1)
- KLF3 (KLF transcription factor 3)
- DAXX (death domain associated protein)
- TMEM8B (transmembrane protein 8B)
- NUDT2 (nudix hydrolase 2)
- ILRUN (inflammation and lipid regulator with UBA-like and NBR1-like domains)
- NPPA (natriuretic peptide A)
- PRPH2 (peripherin 2)
- GJD2 (gap junction protein delta 2)
- PGAP3 (post-GPI attachment to proteins phospholipase 3)
- COG7 (component of oligomeric golgi complex 7)
- CCR6 (C-C motif chemokine receptor 6)
- CD79A (CD79a molecule)
- BCL2L11 (BCL2 like 11)
- HHAT (hedgehog acyltransferase)
- SIGIRR (single Ig and TIR domain containing)
- ARG1 (arginase 1)
- USP21 (ubiquitin specific peptidase 21)
- DNAJA2 (DnaJ heat shock protein family (Hsp40) member A2)
- NIBAN1 (niban apoptosis regulator 1)
- KLF1 (KLF transcription factor 1)
- NKX6-1 (NK6 homeobox 1)
- RAB3B (RAB3B, member RAS oncogene family)
- CELSR2 (cadherin EGF LAG seven-pass G-type receptor 2)
- SPARC (secreted protein acidic and cysteine rich)

Decreased expression (75):
HS2ST1 SUZ12 CLTC CHEK1 IL10 CA12 PAICS DOCK4 RPL39L DHX40 MAML3 COLEC12 NDST3 PDIA5 FRMD4B TP53I3 PPIA GUCY2C MMRN1 CRTAC1 SLC26A4 TREH OSMR ADRA1B PINLYP
PCYT1A BUB1B TMPRSS4 HSD17B14 GPD2 PMP22 ZDHHC6 ASS1 FEZF2 IREB2 SLC10A2 SV2C ANKRD36BP2 RPLP1 PDE10A ARPP21 PTBP2 HACD2 RAB14 CNR1 TRMT44 GPR88 CCNA2 YWHAE KNL1
DDX39A UTP6 ANKRD10 CCT8 NSUN6 MTPAP EMP1 SLC19A3 SLC1A3 SRSF11 IL22RA1 SMAD5-AS1 KITLG PRC1 PCDHB8 CDKL1 SRD5A3 RPA4 CYFIP1 BTBD8 PCDHGC3 IL26 CHMP2B GIPC2 MTERF4
